# Clpp KO mouse GSE40207 sample 134

Organism: Mus musculus
Source: Enrichr library Gene Perturbations from GEO
Set type: genes differentially expressed after knockdown, knockout, mutation or overexpression of the named gene
Resource: http://www.ncbi.nlm.nih.gov/geo/

Up-regulated or higher (348):
1810013A23Rik, 4930542D17Rik, 4933416M07Rik, 4933426K07Rik, 5930427L02Rik, 9430041P20Rik, Aars1, Acaca, Acp5, Acta1, Adipoq, Agap1, Ahnak2, Alas2, Alb, Aldh18a1, Aldh1b1, Aldh1l2, Angptl6, Apoa2, Apoc1, Apod, Apoe, Apol9a, Arhgap9,
Asns, Atf4, Atf5, Azgp1, BC022687, BC023105, BC026585, Bex1, Bex3, Bgn, Bmp10, Brca2, C1qa, C1qb, C2, C4b, Ca3, Camk1d, Carns1, Ccdc3, Ccl12, Ccl19, Ccl5, Ccn2, Ccn4,
Ccnd2, Cd1d1, Cd207, Cd209f, Cd274, Cd3g, Cd52, Cd74, Cd79b, Cdc45, Cdh11, Cdh4, Cdkn1a, Cdo1, Cebpa, Cenpt, Cers6, Cfb, Cfd, Chac1, Chchd6, Cilp2, Cnn1, Col14a1, Col18a1,
Col1a1, Comp, Creb3l2, Csrp2, Ctsk, Ctss, Cxcl10, Cxcl13, Cxcl9, Cyb5r1, Ahrr, Cyp2e1, Cyp3a11, Cytl1, D7Ertd443e, Dctd, Ddit3, Ddx60, Dkk3, Dlgap3, Dnph1, Dpysl3, Dstn, Dtx3l, Dusp4,
Ebi3, Ecrg4, Eef1a1, Efhd2, Egr1, Emilin2, Eno1b, Eprn, Epyc, F2r, Fasn, Fcer1g, Fgf12, Fgf21, Flna, Fmod, Fnip2, Folr2, Fos, Foxc1, Frmd5, Ftl1, Fxyd3, Fxyd5, Gars1,
Gbp10, Gbp2, Gbp3, Gbp7, Gclm, Gdf15, Glipr1, Gltp, Gm11190, Gm19277, Gm3916, Gm9706, Gnb3, Gng2, Gnmt, Gpx3, Gsta2, H2-K1, H2-L, H2-M3, H2-T10, Hamp, Hk1, Hmcn1, Hp,
Hpx, Dap, Iars1, Ifi213, Ifi27, Ifi27l2a, Ifi35, Ifi44, Ifi47, Ifih1, Ifit1, Ifit2, Ifit3, Ifitm3, Igf2, Igfbp3, Igfbp4, Igfbp5, Ighg, Igkj1, Iglc3, Igtp, Iigp1b, Il33, Irf1,
Irf7, Irf9, Irgm1, Irgm2, Isg20, Itga8, Itih5, Jchain, Kcne1, Krt19, Lad1, Lgals3, Lgals3bp, Lgals9, Lilrb4a, Lrrn4, Ly6e, Ly86, Lyve1, Maged2, Mars1, Mast3, Mfap4, Mlana, Mpeg1,
Ms4a6b, Ms4a6c, Mthfd2, Mx2, Myl4, Myl7, Myl9, Nmi, N4bp2l1, Nab2, Nanp, Ncf2, Ncf4, Ncoa7, Niban1, Nlrc5, Nme4, Myc, Nppa, Npr3, Nr2c2ap, Nr4a1, Nt5dc2, Nupr1, Oas1g,
Oas2, Oasl1, Oasl2, Olfml2b, Osr1, Otud5, Pam, Parp10, Parp12, Pcbd1, Pck2, Pcolce, Pde3b, Pdlim3, Phf11a, Phgdh, Phlda3, Pir, Pla2g4a, Plac8, Plagl1, Plp2, Plvap, Ccn3, Rbp4,
Postn, Ppp1r15a, Prdm6, Prkar2b, Prtn3, Psat1, Psmb10, Psmb8, Psmb9, Ptgds, Ptprc, Pycr1, Pygl, Pzp2, Rab33a, Rap1gap, Rbm43, Rbp1, Rcn3, Retnla, Rhbdd1, Rpl12, Rpl3, Rsad2, Rspo1,
Rtp4, S100a11, Sars1, Scara3, Scd1, Scin, Selenow, Serpina1b, Serpina1c, Sfrp2, Sh3bp1, Slamf9, Slc24a3, Slc27a2, Slc29a2, Slc38a1, Slc3a2, Slc7a5, Slc7a7, Slfn2, Slfn8, Smad6, Smoc1, Snd1, Sost,
Sphkap, Spire2, Stard10, Stat1, Stbd1, Susd5, Sytl2, Tagln, Tbc1d25, Tceal8, Tceal9, Tenm4, Tgfbi, Tgtp1, Thbs4, Tifa, Tinagl1, Tmem100, Tmem119, Tmem163, Tmem176b, Tmem252, Tmem45b, Tmem51, Tmprss6,
Trf, Trib3, Trim30a, Trim30d, Trim34a, Trpt1, Ttr, Uba7, Uchl1, Ucp1, Ucp2, Ugt1a6a, Ugt1a9, Upk2, Upk3b, Upp1, Usp18, Vim, Vsig4, Xaf1, Yars1, Zbp1, Zfp579

Down-regulated or lower (251):
Alas1, H3c15, Pdgfd, Fmo5, Ephb1, Dbt, D7Wsu130e, 4732423E21Rik, Pla2g5, Capn3, 1110019D14Rik, Atad1, Map10, Dgkh, Serpine1, Skap2, Stard6, Aspn, Gm10336, Nudt1, Tesc, P2ry2, Rasl10a, Prdm15, Abhd3,
Fam217b, P2rx5, Phtf2, Lrp12, Cnmd, Slit2, Caml, Igsf11, Actc1dt, Rassf9, Lypd2, Rhpn2, Rgs4, Amn1, Gramd1b, Gpr22, Ackr3, Ago4, Zfp35, Zmat1, Tango6, Cryba4, Rpl3l, Mylk4, Phf1,
Cfap36, Chac2, Ppp1r3d, Lgi1, Meox2, Dcun1d4, 6230424C14Rik, Adgrf5, 2810416G20Rik, Rsbn1l, Fap, Rnf144a, Nmb, Satb1, Prickle2, C1qtnf9, Cxcl14, Sh3rf2, Msh6, Slc36a1, Tex30, Rev1, Ankrd37, Trabd2b, Mrs2,
St8sia4, Pcp4, Dsp, Plscr4, Ehhadh, Vash1, Mup1, Pex11a, Zc3h8, Nudt12, Abcb1a, Cep19, Tdrp, Bend5, Klra9, Reln, Plscr2, Phkg1, 6430537K16Rik, 9030612E09Rik, Tmf1, Map4k4, Gm9502, Slc26a6, E230013L22Rik,
A530016L24Rik, Fbp2, Clpp, Cdh22, Ppm1d, Camk2b, Prkag3, Cntn5, Memo1, C77097, St8sia6, 6720422M22Rik, Pvalb, Slc60a1, Ormdl1, Ky, Scn4b, Fat4, Zfp775, 8030447M02Rik, 2310002L09Rik, Slco5a1, Fam81a, Sema3g, 5031439G07Rik,
Tcaim, Nudt6, Abra, H3c14, Rida, Poln, Lpar6, Fhip1a, Sh3gl2, Zfp518a, AU021092, B330016D10Rik, Zbtb16, Amy1, Fas, Cped1, Ift70a1, Uaca, Hspa12b, Rai2, Egf, Frat2, Slc22a3, Adrb1, Myo1b,
Smco1, E2f6, Cdkn1c, 1700080G18Rik, Ccdc149, Spc24, Sox13, C030014I23Rik, Acsm5, Plekha8, Lypd8l, Spopl, Aplnr, Bdnf, Slc17a5, Zfp626, Thbs2, Pfkfb1, Trpm4, H4c8, Dnajc1, Kif26a, Bik, Pik3r6, Sybu,
Sox7, Kcnk1, C330006P03Rik, Vwa7, Armh4, Tpd52l1, Ca4, Lcn2, Pdp2, Rhbdl3, Npc1, Adamtsl5, Krt222, Kbtbd3, Samtor, Amph, B230337E12Rik, Suox, AI117581, Snhg11, Homer2, Adgrl4, Map3k4, Efnb3, Dync2li1,
Adamts7, Hspa1l, Tmem82, BC024137, 2010320M18Rik, Irx2, Taf13, Scn5a, Ghdc, BC034090, Etfbkmt, Klk1b9, Ipp, Trpc3, Klhl8, Slc46a3, Fam131a, Prcc, Spaar, Vegfc, Lin52, Asb5, Drd2, Rbp7, 2310040G07Rik,
Coq10b, Gphn, P4ha2, Nmnat1, Galnt18, Myct1, Nherf4, Sacs, Lingo3, 9430011C21Rik, Higd1b, Snhg14, Aasdh, Gm2670, Il15, Myot, Ano10, Hnmt, Fah, Fnbp1l, Inpp4b, Egln3, Aldob, AI956758, Nxpe4,
Galnt7

Study: GSE40207
